Organism: Homo sapiens
Source: Enrichr library LINCS L1000 Chem Pert
Set type: genes differentially expressed after treatment with a drug or compound
Resource: https://clue.io/

Up-regulated or higher (81):
- ABLIM1 (actin binding LIM protein 1)
- ACKR3 (atypical chemokine receptor 3)
- ADGRF5 (adhesion G protein-coupled receptor F5)
- AKR7A2 (aldo-keto reductase family 7 member A2)
- ALOX5AP (arachidonate 5-lipoxygenase activating protein)
- AQP3 (aquaporin 3 (Gill blood group))
- ASPN (asporin)
- ATP2B4 (ATPase plasma membrane Ca2+ transporting 4)
- BEX3 (brain expressed X-linked 3)
- C1QTNF3 (C1q and TNF related 3)
- C1S (complement C1s)
- CAPN1 (calpain 1)
- CCL5 (C-C motif chemokine ligand 5)
- CD3E (CD3 epsilon subunit of T-cell receptor complex)
- CD47 (CD47 molecule)
- CD81 (CD81 molecule)
- CD99 (CD99 molecule (Xg blood group))
- CDH1 (cadherin 1)
- CFB (complement factor B)
- CFH (complement factor H)
- CHI3L1 (chitinase 3 like 1)
- COBL (cordon-bleu WH2 repeat protein)
- COL11A1 (collagen type XI alpha 1 chain)
- COL8A2 (collagen type VIII alpha 2 chain)
- COXFA4L2 (cytochrome c oxidase hypoxia associated subunit FA4L2)
- CP (ceruloplasmin)
- CRABP2 (cellular retinoic acid binding protein 2)
- CXADR (CXADR cell adhesion molecule)
- CYB5A (cytochrome b5 type A)
- CYP4B1 (cytochrome P450 family 4 subfamily B member 1)
- DBN1 (drebrin 1)
- DIPK1A (divergent protein kinase domain 1A)
- ECM1 (extracellular matrix protein 1)
- EGFL6 (EGF like domain multiple 6)
- EIF1AY (eukaryotic translation initiation factor 1A Y-linked)
- EIF5A (eukaryotic translation initiation factor 5A)
- EMP1 (epithelial membrane protein 1)
- FGG (fibrinogen gamma chain)
- FOS (Fos proto-oncogene, AP-1 transcription factor subunit)
- GPNMB (glycoprotein nmb)
- GRIA2 (glutamate ionotropic receptor AMPA type subunit 2)
- GSTP1 (glutathione S-transferase pi 1)
- GTPBP8 (GTP binding protein 8)
- HEBP2 (heme binding protein 2)
- HLA-DQA1 (major histocompatibility complex, class II, DQ alpha 1)
- IFITM1 (interferon induced transmembrane protein 1)
- IGFBP2 (insulin like growth factor binding protein 2)
- KLK10 (kallikrein related peptidase 10)
- KYNU (kynureninase)
- LAMP3 (lysosome associated membrane protein 3)
- LCK (LCK proto-oncogene, Src family tyrosine kinase)
- MAPT (microtubule associated protein tau)
- ME1 (malic enzyme 1)
- MFAP5 (microfibril associated protein 5)
- MUC1 (mucin 1, cell surface associated)
- MXRA5 (matrix remodeling associated 5)
- MXRA7 (matrix remodeling associated 7)
- NCAM1 (neural cell adhesion molecule 1)
- NOTCH3 (notch receptor 3)
- NRN1 (neuritin 1)
- NTS (neurotensin)
- PERP (p53 apoptosis effector related to PMP22)
- PLAAT4 (phospholipase A and acyltransferase 4)
- PPL (periplakin)
- PSIP1 (PC4 and SRSF1 interacting protein 1)
- RPS4Y1 (ribosomal protein S4 Y-linked 1)
- RTN1 (reticulon 1)
- SERPING1 (serpin family G member 1)
- SIGIRR (single Ig and TIR domain containing)
- SLC67A1 (solute carrier family 67 member 1)
- SPINT1 (serine peptidase inhibitor, Kunitz type 1)
- STC1 (stanniocalcin 1)
- STC2 (stanniocalcin 2)
- SULF1 (sulfatase 1)
- THY1 (Thy-1 cell surface antigen)
- TM7SF2 (transmembrane 7 superfamily member 2)
- TMSB15A (thymosin beta 15A)
- TRD (T cell receptor delta locus)
- TRDV3 (T cell receptor delta variable 3)
- TSPAN7 (tetraspanin 7)
- UCHL1 (ubiquitin C-terminal hydrolase L1)

Down-regulated or lower (78):
ADORA2B, ANXA3, AREG, ATP1B1, BHLHE40, BTG2, C7, CA12, CCNA2, CCNG2, CD24, CD58, CDC20, CDC42EP4, CDK7, CEACAM6, CXCL14, CYTL1, DDIT4, DLK1, DNAJB1, EGR3, EIF5, ENC1, FERMT1,
GEM, HSP90AA1, HSPA2, HSPA8, ID1, ID2, ID3, IER3, IGHM, ITGA6, IVNS1ABP, JCHAIN, KIF2C, KLF10, KRT23, LAMB1, LTF, LUC7L3, MCL1, MPO, MYC, NBPF10, NFIB, NFKBIA, NUP62,
PCNA, PDE4B, PHLDA1, PIP5K1B, PTPN3, PTX3, RAB20, RGS2, S100P, SGK1, SH3BGRL, SHB, SIK1, SORL1, SOX9, SUV39H1, TGFBR2, THUMPD1, TIMM9, TJP2, TOB1, TOB2, TOP2A, TSPAN8, UGCG,
VEZF1, WASHC4, YTHDF1

Gene list: LJP008 HCC515 24H-mitoxantrone-10
